Methylthiouracil_NCI-H1573
Homo sapiens, Harmonizome dataset Tahoe Therapeutics Tahoe 100M Perturbation Atlas

Methylthiouracil perturbation in NCI-H1573 cell line (Tahoe Therapeutics)

Set type: drug perturbation
Association: gene-drug perturbation associations by differential expression of gene following drug perturbation
Measurement: gene expression by RNA-seq

Increased expression (100):
- ERO1A (endoplasmic reticulum oxidoreductase 1 alpha)
- TXNRD1 (thioredoxin reductase 1)
- FTH1 (ferritin heavy chain 1)
- NAMPT (nicotinamide phosphoribosyltransferase)
- GCLC (glutamate-cysteine ligase catalytic subunit)
- PABPC1 (poly(A) binding protein cytoplasmic 1)
- CES1 (carboxylesterase 1)
- CYP24A1 (cytochrome P450 family 24 subfamily A member 1)
- MKI67 (marker of proliferation Ki-67)
- TBC1D22A (TBC1 domain family member 22A)
- SPAG9 (sperm associated antigen 9)
- NDRG1 (N-myc downstream regulated 1)
- FAM13A (family with sequence similarity 13 member A)
- HSP90B1 (heat shock protein 90 beta family member 1)
- ARRDC3 (arrestin domain containing 3)
- PHLDA1 (pleckstrin homology like domain family A member 1)
- DNAJC3 (DnaJ heat shock protein family (Hsp40) member C3)
- BRWD1 (bromodomain and WD repeat domain containing 1)
- EEF2 (eukaryotic translation elongation factor 2)
- TES (testin LIM domain protein)
- HYOU1 (hypoxia up-regulated 1)
- LRBA (LPS responsive beige-like anchor protein)
- RBM39 (RNA binding motif protein 39)
- CAMTA1 (calmodulin binding transcription activator 1)
- BNIP3L (BCL2 interacting protein 3 like)
- AGO2 (argonaute RISC catalytic component 2)
- SUCO (SUN domain containing ossification factor)
- CANX (calnexin)
- RUNX1 (RUNX family transcription factor 1)
- TSC22D2 (TSC22 domain family member 2)
- SMG1 (SMG1 nonsense mediated mRNA decay associated PI3K related kinase)
- CCNL1 (cyclin L1)
- LANCL2 (LanC like glutathione S-transferase 2)
- HDLBP (high density lipoprotein binding protein)
- DYNC1H1 (dynein cytoplasmic 1 heavy chain 1)
- SON (SON DNA and RNA binding protein)
- USP34 (ubiquitin specific peptidase 34)
- TOP1 (DNA topoisomerase I)
- UBA6 (ubiquitin like modifier activating enzyme 6)
- FHIP1A (FHF complex subunit HOOK interacting protein 1A)
- SLC9D1 (solute carrier family 9 member D1)
- PCBP2 (poly(rC) binding protein 2)
- ZC3H11A (zinc finger CCCH-type containing 11A)
- GRAMD1B (GRAM domain containing 1B)
- NGLY1 (N-glycanase 1)
- TMF1 (TATA element modulatory factor 1)
- SRRM2 (serine/arginine repetitive matrix 2)
- ZNF292 (zinc finger protein 292)
- YTHDC1 (YTH N6-methyladenosine RNA binding protein C1)
- PRRC2C (proline rich coiled-coil 2C)
- ADAM9 (ADAM metallopeptidase domain 9)
- MYH9 (myosin heavy chain 9)
- FAT1 (FAT atypical cadherin 1)
- MGAT5 (alpha-1,6-mannosylglycoprotein 6-beta-N-acetylglucosaminyltransferase)
- TMEM165 (transmembrane protein 165)
- SMAD3 (SMAD family member 3)
- GOLGB1 (golgin B1)
- JMJD1C (jumonji domain containing 1C)
- OGA (O-GlcNAcase)
- SFPQ (splicing factor proline and glutamine rich)
- ADAM17 (ADAM metallopeptidase domain 17)
- WDFY3 (WD repeat and FYVE domain containing 3)
- BLTP1 (bridge-like lipid transfer protein family member 1)
- RBPJ (recombination signal binding protein for immunoglobulin kappa J region)
- P4HA1 (prolyl 4-hydroxylase subunit alpha 1)
- MGST1 (microsomal glutathione S-transferase 1)
- ANO6 (anoctamin 6)
- RICTOR (RPTOR independent companion of MTOR complex 2)
- STRN3 (striatin 3)
- GSK3B (glycogen synthase kinase 3 beta)
- NPTN (neuroplastin)
- UBC (ubiquitin C)
- NCKAP1 (NCK associated protein 1)
- HELZ (helicase with zinc finger)
- DTNA (dystrobrevin alpha)
- ZNF638 (zinc finger protein 638)
- P4HB (prolyl 4-hydroxylase subunit beta)
- UBE2D3 (ubiquitin conjugating enzyme E2 D3)
- CPEB2 (cytoplasmic polyadenylation element binding protein 2)
- SEC31A (SEC31 homolog A, COPII component)
- CUL4A (cullin 4A)
- BRWD3 (bromodomain and WD repeat domain containing 3)
- PAPOLA (poly(A) polymerase alpha)
- PUM2 (pumilio RNA binding family member 2)
- ATP13A3 (ATPase 13A3)
- KANSL1 (KAT8 regulatory NSL complex subunit 1)
- DDX5 (DEAD-box helicase 5)
- RTN4 (reticulon 4)
- GPAT3 (glycerol-3-phosphate acyltransferase 3)
- FRYL (FRY like transcription coactivator)
- PDIA3 (protein disulfide isomerase family A member 3)
- EIF4G2 (eukaryotic translation initiation factor 4 gamma 2)
- POTEF (POTE ankyrin domain family member F)
- CCNG2 (cyclin G2)
- COPA (coat protein complex I subunit alpha)
- REL (REL proto-oncogene, NF-kB subunit)
- HUWE1 (HECT, UBA and WWE domain containing E3 ubiquitin protein ligase 1)
- ERRFI1 (ERBB receptor feedback inhibitor 1)
- KDM2A (lysine demethylase 2A)
- CYLD (CYLD lysine 63 deubiquitinase)

Decreased expression (100):
- TMSB10 (thymosin beta 10)
- PTPRM (protein tyrosine phosphatase receptor type M)
- GAPDH (glyceraldehyde-3-phosphate dehydrogenase)
- CEACAM6 (CEA cell adhesion molecule 6)
- THSD4 (thrombospondin type 1 domain containing 4)
- S100A10 (S100 calcium binding protein A10)
- LAMC2 (laminin subunit gamma 2)
- INTS6 (integrator complex subunit 6)
- CEACAM5 (CEA cell adhesion molecule 5)
- PITPNC1 (phosphatidylinositol transfer protein cytoplasmic 1)
- EFNA5 (ephrin A5)
- TPT1 (tumor protein, translationally-controlled 1)
- PDLIM5 (PDZ and LIM domain 5)
- CD55 (CD55 molecule (Cromer blood group))
- PHLDB2 (pleckstrin homology like domain family B member 2)
- PTMA (prothymosin alpha)
- IFI6 (interferon alpha inducible protein 6)
- STC1 (stanniocalcin 1)
- RPS3 (ribosomal protein S3)
- CST3 (cystatin C)
- ACTG1 (actin gamma 1)
- ZSWIM6 (zinc finger SWIM-type containing 6)
- SP100 (SP100 nuclear body protein)
- MCTP1 (multiple C2 and transmembrane domain containing 1)
- MYO1E (myosin IE)
- SEC61G (SEC61 translocon subunit gamma)
- RPL35A (ribosomal protein L35a)
- ASPH (aspartate beta-hydroxylase)
- KRT7 (keratin 7)
- CCND1 (cyclin D1)
- ATP1B1 (ATPase Na+/K+ transporting subunit beta 1)
- EGR1 (early growth response 1)
- RPL34 (ribosomal protein L34)
- RPS25 (ribosomal protein S25)
- BZW1 (basic leucine zipper and W2 domains 1)
- RPS24 (ribosomal protein S24)
- HERC4 (HECT and RLD domain containing E3 ubiquitin protein ligase 4)
- GNAS (GNAS complex locus)
- CUX1 (cut like homeobox 1)
- PARP14 (poly(ADP-ribose) polymerase family member 14)
- RPL31 (ribosomal protein L31)
- NRIP1 (nuclear receptor interacting protein 1)
- TRIM56 (tripartite motif containing 56)
- CATSPERB (catsper channel auxiliary subunit beta)
- AREG (amphiregulin)
- RPS27A (ribosomal protein S27a)
- HOMER1 (homer scaffold protein 1)
- AGAP1 (ArfGAP with GTPase domain, ankyrin repeat and PH domain 1)
- VCL (vinculin)
- TPM4 (tropomyosin 4)
- NCOA7 (nuclear receptor coactivator 7)
- RPS17 (ribosomal protein S17)
- BAIAP2L1 (BAR/IMD domain containing adaptor protein 2 like 1)
- MYO1D (myosin ID)
- GNB1 (G protein subunit beta 1)
- KRT18 (keratin 18)
- TBC1D8 (TBC1 domain family member 8)
- SERPINE2 (serpin family E member 2)
- CXCL8 (C-X-C motif chemokine ligand 8)
- HSP90AA1 (heat shock protein 90 alpha family class A member 1)
- CCSER1 (coiled-coil serine rich protein 1)
- PDE4D (phosphodiesterase 4D)
- RPL19 (ribosomal protein L19)
- NR4A2 (nuclear receptor subfamily 4 group A member 2)
- RPLP1 (ribosomal protein lateral stalk subunit P1)
- EPS8 (EGFR pathway substrate 8, signaling adaptor)
- FBXO11 (F-box protein 11)
- SHANK2 (SH3 and multiple ankyrin repeat domains 2)
- S100A6 (S100 calcium binding protein A6)
- LPP (LIM domain containing preferred translocation partner in lipoma)
- PRG2 (proteoglycan 2, pro eosinophil major basic protein)
- RPS12 (ribosomal protein S12)
- FNDC3A (fibronectin type III domain containing 3A)
- RPS29 (ribosomal protein S29)
- KRT19 (keratin 19)
- ACSL3 (acyl-CoA synthetase long chain family member 3)
- PRKCA (protein kinase C alpha)
- MYL12A (myosin light chain 12A)
- TANC2 (tetratricopeptide repeat, ankyrin repeat and coiled-coil containing 2)
- AHNAK (AHNAK nucleoprotein)
- NHS (NHS actin remodeling regulator)
- RPL23 (ribosomal protein L23)
- RPS19 (ribosomal protein S19)
- LOC112694756 (uncharaterized LOC112694756)
- AKAP12 (A-kinase anchoring protein 12)
- LAMB3 (laminin subunit beta 3)
- IER3 (immediate early response 3)
- S100A9 (S100 calcium binding protein A9)
- RPL37A (ribosomal protein L37a)
- SDC4 (syndecan 4)
- ABCC3 (ATP binding cassette subfamily C member 3)
- AHNAK2 (AHNAK nucleoprotein 2)
- HLA-B (major histocompatibility complex, class I, B)
- ZMYND8 (zinc finger MYND-type containing 8)
- SLC12A2 (solute carrier family 12 member 2)
- TNS3 (tensin 3)
- EIF2AK2 (eukaryotic translation initiation factor 2 alpha kinase 2)
- BMERB1 (bMERB domain containing 1)
- CDR2 (cerebellar degeneration related protein 2)
- RPS21 (ribosomal protein S21)
